Gene set: alitretinoin DB00523 rat GSE3952 sample 2675
Species: Rattus norvegicus
Database: Enrichr library Drug Perturbations from GEO
Study: GSE3952
Set type: genes differentially expressed after treatment with a drug or compound
Resource: http://www.ncbi.nlm.nih.gov/geo/

Up-regulated or higher (279):
Abcd3, Acsl1, Actb, Actg1, Agt, Akr1a1, Aldh2, Aldoa, Anapc5, Anxa2, Ap2m1, Apex1, Aph1a, Aplp2, App, Aprt, Aqp1, Arf1, Arf5, Arpc1b, Atp5f1d, Atp5mc1, Atp5mc2, Atp5pd, Atp6ap1,
Atp6v0c, Bcat2, Bsg, C1qb, C1qbp, C4b, Ca3, Calr, Calu, Capg, Capns1, Cavin3, Cbr1, Cd14, Cd36, Cd63, Cd74, Cd81, Cd82, Cdk4, Cfb, Cfd, Clu, Col1a1, Col1a2,
Col3a1, Col5a1, Copz1, Copz2, Coro1a, Coro1b, Cox7a2l, Cpa1, Crip2, Crp, Csn1s1, Csn1s2a, Csn2, Csn3, Cst3, Ctbp1, Ctsd, Ctsh, Cyc1, Dad1, Dbp, Decr1, Dgat1, Dmbt1, Ech1,
Echs1, Eef1g, Eef2, Eif3d, Eif4a2, Eif4ebp1, Eln, Eno1, Epcam, Fabp5, Fabp6, Fasn, Fau, Flot1, Fn1, Ftl1, Gabarap, Gapdh, Gdi2, Glul, Glycam1, Gnai2, Gnb2, Gpt, Gpx1,
Gpx3, Gpx4, Grina, Gstp1, Hadha, HBA1, Hbb-b1, Hdlbp, Igf1, Igfbp6, Ighg1, Itgb1, Kng1, Krt18, Krt8, Lalba, Lbp, Lcn2, Ldha, Lgals1, Lipe, Lmna, Hbbl1, LOC100233206,
LOC100360507, LOC100361879, LOC100362110, LOC100363434, LOC100363671, LOC100364212, Rpl19l4, RT1-CE15, LOC100366233, Micos13, RT1-T24-4, LOC361942, LOC499182, LOC499355, LOC501503, LOC683399, LOC687048, Loxl1, Ly6c, Lyz2, Mapk3, Mdh1, Me1, Mfge8, Mgst3,
Mif, Mmp23, Mrfap1, mt-Atp6, mt-Co1, mt-Co2, mt-Nd2, mt-Nd4, mt-Nd5, Mt1a, Mt2, Myadm, Myl9, Napa, Ndufa5, Ndufb9, Ndufs7, Ninj1, Nucleolin, Oaz1, Olah, Or10al4c, P4hb, Nupr1, Park7,
Pck1, Pcolce, Pdap1, Pebp1, Pfn1, Phb2, Pitpna, Pkm, Pla2g2a, Plpp3, Pomp, Ppia, Ppib, Ppp1ca, Ppp2r1a, Prdx2, Psap, Psmb3, Psmb8, Psmc1, Ptms, Ptov1, Rabac1, Rbck1, Reg3b,
Rpl8l1, Hmgb2l2, RGD1562409, Rpl12l2, RGD1564318, Rhoa, Rpl10, Rpl11, Rpl12, Rpl14, Rpl15, Rpl17-ps1, Rpl18, Rpl18a, Rpl27a, Rpl28, Rpl29, Rpl6, Rpl7a, Rpl9, Rplp0, Rplp2, Rps10, Rps14, Rps15,
Rps18, Rps19, Rps2, Rps3, Rpsa, RT1-A2, RT1-Ba, RT1-CE16, RT1-Cl, RT1-Da, RT1-Db1, RT1-A, Scamp2, Sdc4, Sdhaf2, Serinc1, Serpinh1, Sh2b2, Sirt2, Slc25a1, Slc25a11, Slc27a1, Slc35b1, Slc3a2, Sncg,
Snd1, Sod3, Sparc, Spint2, Sptan1, Spt1, Ssr4, Stk10, Taf10, Taldo1, Tecr, Tf, Tgfb3, Timp2, Tkt, Tmbim6, Tmem59, Tmsb10, Tomm6, Tpm4, Tspo, Tuba1c, Tubb5, Ubb, Ucp2,
Uqcrfs1, Use1, Vcp, Wap, Ywhae

Down-regulated or lower (320):
Dcaf6, Rps17, Twf1, Klf9, Cyb5a, Rpl5, Rps26, Slc25a30, Fzd1, Psma2, Bnip3l, HIAT1, Rpl19, Plaat3, Sult1a1, UGT2B17, Man1a1, St6gal1, Mmrn1, Atp1b3, Kank2, Rpl23a-ps20, Eef1a1, Apoc1, B2m,
Rab11fip3, Aifm1, Dnajb9, Dhx9, Rpl39, Nphp1, C1r, Mdh2, Rps3a, Ndufs6, Serinc3, Auh, Rps29, Alb, Sftpc, Ubc, Eif3m, Tbk1, Rps25, Ndufc2, Trim8, Ndufb8, Dglucy, Cdo1, Mpc1,
Tcp11l2, Mmadhc, Ddx3x, Sub1, Erp29, Furin, Gnai3, Snn, Rpl30, Cyp2c7l1, Mtch2, Tsc22d1, Dock9, Hspa8, Rpl41, Tmsb4x, Ahnak, Ndufa6, Hibadh, Serpinb9, Prkar2b, Vim, Cr1l, Ywhab, Rpl13a,
Hadhb, Acly, Rpl17, Myl6b, Hnrnpf, Sult2a2, Hspd1, Plrg1, Scgb1a1, Tnfrsf21, Rpl36al1, Eif4g2, Chordc1, Mgp, Bhlhe41, Pgrmc1, Ptma, Rph3al, Hspa5, Mllt10, Vmp1, Calm1, Tc2n, Rack1, LOC100365106,
Fmo1, Ctbs, Map1lc3a, Rpl27, LOC100362049, Ezr, Npm1, Rpl24, Nudt4, Ttc3, Hsp90aa1, Mrpl13, Cd48, Ginm1, Gas5, Rpl21, Zfp36l1, Mycbp2, Anxa5, Cnn3, Ccnl1, Rab10, Rps15a, Tpst2, Acta2,
Atrn, Tjp1, Bex3, Tor1aip2, Ivns1abp, Rps8, RT1-CE12, Uba52, Ptp4a1, Dmtf1, Klf4, Mdfic, Ces1d, Ndufb4, Serpina3n, Mgst1, Rps7, Sult2a1, Atp5f1e, Gng5, Gns, H2az1, Apoa2, Txnrd1, Ybx3,
Cpe, Pdha1, Fabp4, Fabp1, Nfe2l2, Cp, Rps9, Rps12, Il18, Aadat, Cox7b, mt-Nd1, Rpl8, Srsf11, Cxcl14, Eloc, Ttr, H2az2, Sdcbp, S100a10, Sparcl1, Sod1, Trappc6b, Ndufb10, Ssr3,
Nr1d2, Rheb, Adissp, Zfand6, Gsta1, Becn1, Fuca1, Ncoa4, Cstb, Wdfy3, Hnrnpa2b1, Rpl37, Gc, Thrsp, Srsf2, Coxfa4, Psmd1, Tma7, Cnn1, Atp5pb, Col5a2, Ndufb3, Cd24, Egr1, Idh2,
Cnbp, Dcn, Hsd11b1, Gng10, Mug6, Rgcc, Sec31a, Rpl31, C1d, Atp5po, Rpl35, Lpl, Insig1, Ndufb11, Naa15, Hikeshi, Hspb1, Cd59b, Idh1, Rbm39, Hspe1, Selenop, Apoe, Lamp2, Grb10,
Btg1, Pmp22, Rpl3, Papss1, Slc25a3, Nek7, Ppp1cb, Plekha1, Tuba1a, Snrpel1, Itga7, Dync1li2, Cd151, Rps23, Sik2, Cmtm6, Rpl32l3, Cnpy2, Ywhah, Ywhaz, Naca, Zranb2, Pigz, Akap12, Cat,
Zfp386, Rps4x, Tpt1, Psma6, Gda, Itm2b, Cyp2e1, Ldhb, Churc1, Ahsg, Xdh, Ube2a, Sec61b, Rps27a, F2r, Sdha, Hmgb1-ps33, Sec62, Atp5pf, Rpl22, Rps6, Areg, Calm2, Ghr, Rbp4,
Nsfl1c, Pmepa1, Rpl26, Tomm20, Rpl23, Ddx46, Rpl10a, Sel1l, Sdc2, Id2, Efemp1, Atp5f1c, Rps24l7, Serpina1, C1s, Cyp2c12, Rps21, Cxcl13, Cox7a2, Sem1, Ppp1cc, Gstt2, Postn, Anxa1, Cdc42,
Maob, Ctsl, Fbln5, Cltc, Sult2a6, Cyp2c23, Stmp1, Polr1d, Tmed2, Uqcrc2, Enpp2, Prnp, Dnaja1, Cd200, Pttg1ip, LOC100361259, Pcp4, Scd, Col4a5, Rev1
